Organism: Homo sapiens
Source: CM4AI KOLF21J CRISPRi Gene Perturbation Atlas, Harmonizome

Up-regulated genes (250):
OR2B6, SSTR1, PDF, RBMS1, HHATL, CIMIP7, CASP7, SYCE1L, SOX18, NFILZ, RERGL, HAPLN1, ENPP4, GNG8, RBFOX1, LRRC10B, MUSTN1, RAX, RBM24, ZNF534, OR52K1, UTRN, UPF2, COL19A1, TBC1D9B,
MIA, OR51B5, PFKFB2, LMAN2L, VSTM1, SPINK4, ALPG, RELN, DEFB109B, CERCAM, OR2J3, HS6ST3, LEFTY2, SPDYE11, OR13C3, JCAD, CCR8, IZUMO1, RIBC1, PF4V1, ALPP, DNAI2, RNF6, GCOM1, CDHR3,
SLC51B, ZBED6, NAPSA, SLC26A4, GABRR1, FABP1, LCP2, CRAMP1, CRX, AQP7, C1orf141, SEPTIN8, ASIC3, ADAM12, TOR1AIP1, GPR62, COL15A1, NPIPA9, SLC6A4, SGCA, EVC2, DLX5, NKAPL, CSF3R, GFI1B,
GLYAT, MYBPC1, PRPF3, IMPDH1, SMIM22, ABCA8, TRARG1, MTNR1B, GPR146, BARX1, S100PBP, MS4A12, KCNC2, EMP1, PITX2, CFLAR, KCNV1, PDC, CDKN1A, STIL, CER1, GMNC, F10, RNF213, SERPINI2,
TBC1D28, DDX43, ZNF503, RNF113B, ATP2B1, AXDND1, FAM20A, PKHD1L1, TEKTL1, SAXO6, TMEM184A, RIMS2, SOX6, NAMPT, EDN1, ASAH1, SDC3, LOC112694756, ZNF641, MEIS1, OCSTAMP, ADAMDEC1, RGS13, EXOC3L1, ABCA4,
PCDHA6, NEU4, TBC1D13, MYO1G, C5orf46, HARS2, SPACA5, GPBAR1, GLS2, C20orf144, VPS37A, PEAK3, RAB36, TAS2R41, PPIL2, PTGS2, KL, RBBP8NL, CXCL2, TMEM204, P2RY6, SLC22A8, TNIP1, OR52A5, ELOVL3,
FAM3D, MEPE, MAPKAP1, OPRK1, SEL1L2, STAG1, ZMYND15, SV2C, CCT6B, IL17D, CFAP298, CNTN5, IQCC, CLIP4, USP26, PCDHA2, ENPP6, FADS1, ELSPBP1, FRAT1, ECHDC1, UPK3A, SLC26A9, IL4, NSG2,
SLC12A3, WNT3, PPP1R3C, SBSN, PHF24, REN, BCL2, LRP1B, FLACC1, SCGN, SNAP91, KHDC3L, SCN10A, CIBAR1, TMEM39A, OC90, KCNT1, MLLT11, SRF, SIX6, DLX6, LSAMP, PCDHA5, GPC5, DISP3,
TMEM71, CCDC74B, CASP4, GNAT3, CHIT1, NRGN, LY6S, FHIT, ZNF546, AP2M1, TEX13C, PCDH17, FOXG1, LRRC37A2, TRIM7, SYTL4, POFUT3, MFAP3, NKPD1, TLR4, ST13, ERFE, NTN5, GPRC5D, PPP2R1B,
C8G, VSIR, TMEM121B, LYPD6B, DLK1, TMEM212, MYL10, TLX3, DLG5, AADACL3, NXPE1, TIMD4, IGSF21, CAPN7, SIX3, TNFRSF13B, SHISA3, GPC3, NR1H4, IL12A, CD209, GPR6, STOML1, FAM153A, DMRTC1B

Silenced gene: KIF11
